# CPC006 DV90 6H-parthenolide-20.0

Organism: Homo sapiens
Source: Enrichr library LINCS L1000 Chem Pert
Set type: genes differentially expressed after treatment with a drug or compound
Resource: https://clue.io/

Up-regulated or higher (87):
AAK1, ADH5, AOX1, ARHGAP19, ATXN1, AURKA, BABAM2, BATF, BCAR3, BSPRY, C11orf71, CALU, CAPN10, CCDC59, CEP104, CEP72, CES2, CHD7, CLEC16A, CLEC7A, DICER1, DNTTIP2, DSG2, EEF1A2, EIF4B,
EIF5A, ELF5, FN1, FOXC2, GM2A, GNA11, GNRHR, H4C4, HAUS5, HNF4G, HSP90B1, HSPH1, IL22RA1, ITGA10, ITGB2, KIAA0509, KLHL21, KRT31, LAMP1, LAP3, MDN1, MELK, MSX1, NOX4, NOX5,
NPAS2, NREP, NRIP2, NRIP3, NRXN2, NSDHL, OR10J1, OR7E47P, PHGDH, PPIA, PPP1R7, PRCP, PSG3, PSMA7, PTGES, PTK2B, PTMA, PTPN21, REG1CP, SASH3, SPP1, TAF6, TANC2, TCF12, TCP10L3,
THRA, TM9SF1, WASHC4, ZNF232, ZNF586, ZNF783, ZNF93, ZNHIT1, ZP2, ZPBP, ZRSR2, ZSCAN12

Down-regulated or lower (65):
- IGF2BP2 (insulin like growth factor 2 mRNA binding protein 2)
- FAM149B1 (family with sequence similarity 149 member B1)
- TMEM230 (transmembrane protein 230)
- EMC7 (ER membrane protein complex subunit 7)
- ITGB3 (integrin subunit beta 3)
- CDK16 (cyclin dependent kinase 16)
- GGCX (gamma-glutamyl carboxylase)
- AHNAK (AHNAK nucleoprotein)
- CLDN7 (claudin 7)
- ATXN10 (ataxin 10)
- ARHGAP35 (Rho GTPase activating protein 35)
- NRG1 (neuregulin 1)
- ITGA2B (integrin subunit alpha 2b)
- CDC14B (cell division cycle 14B)
- IFNA2 (interferon alpha 2)
- RPL18 (ribosomal protein L18)
- DCAF8 (DDB1 and CUL4 associated factor 8)
- PRAF2 (PRA1 domain family member 2)
- NPEPL1 (aminopeptidase like 1)
- HMBS (hydroxymethylbilane synthase)
- ADCK2 (aarF domain containing kinase 2)
- HLA-DRA (major histocompatibility complex, class II, DR alpha)
- AP4E1 (adaptor related protein complex 4 subunit epsilon 1)
- CENPM (centromere protein M)
- CAMK2B (calcium/calmodulin dependent protein kinase II beta)
- FOXG1 (forkhead box G1)
- DPY19L2P2 (DPY19L2 pseudogene 2)
- BCR (BCR activator of RhoGEF and GTPase)
- CENPS (centromere protein S)
- CACNA1I (calcium voltage-gated channel subunit alpha1 I)
- ENPP1 (ectonucleotide pyrophosphatase/phosphodiesterase 1)
- BNC2 (basonuclin zinc finger protein 2)
- SOX11 (SRY-box transcription factor 11)
- GTF3A (general transcription factor IIIA)
- NSUN5 (NOP2/Sun RNA methyltransferase 5)
- EIF5A (eukaryotic translation initiation factor 5A)
- BBIP1 (BBSome interacting protein 1)
- CD163 (CD163 molecule)
- PMPCA (peptidase, mitochondrial processing subunit alpha)
- SYTL2 (synaptotagmin like 2)
- ABHD2 (abhydrolase domain containing 2, acylglycerol lipase)
- ACTL7A (actin like 7A)
- NGRN (neugrin, neurite outgrowth associated)
- SKP1 (S-phase kinase associated protein 1)
- LDAH (lipid droplet associated hydrolase)
- ATXN7L1 (ataxin 7 like 1)
- ASMT (acetylserotonin O-methyltransferase)
- CNTFR (ciliary neurotrophic factor receptor)
- KEAP1 (kelch like ECH associated protein 1)
- BABAM2 (BRISC and BRCA1 A complex member 2)
- PHKB (phosphorylase kinase regulatory subunit beta)
- AGPAT1 (1-acylglycerol-3-phosphate O-acyltransferase 1)
- ARAP2 (ArfGAP with RhoGAP domain, ankyrin repeat and PH domain 2)
- DSP (desmoplakin)
- ADSL (adenylosuccinate lyase)
- ADCY9 (adenylate cyclase 9)
- ERG28 (ergosterol biosynthesis 28 homolog)
- RPS6KA1 (ribosomal protein S6 kinase A1)
- ELK4 (ETS transcription factor ELK4)
- APMAP (adipocyte plasma membrane associated protein)
- SMNDC1 (survival motor neuron domain containing 1)
- ATP2B2 (ATPase plasma membrane Ca2+ transporting 2)
- ERG (ETS transcription factor ERG)
- AQP1 (aquaporin 1 (Colton blood group))
- AP3S2 (adaptor related protein complex 3 subunit sigma 2)
